Organism: Homo sapiens
Source: Harmonizome dataset Tahoe Therapeutics Tahoe 100M Perturbation Atlas
Set type: drug perturbation
Association: gene-drug perturbation associations by differential expression of gene following drug perturbation
Measurement: gene expression by RNA-seq

Increased expression (100):
FTH1, LDHA, PDIA3, NDRG1, TGFBI, HIPK2, FKBP5, SAA2, BIRC3, CA12, NFE2L1, EEF1G, SERPINE1, ITGA3, HLA-B, HSP90B1, GPC5, RNF213, P4HB, B2M, TANC2, NAV2, LOXL2, NAMPT, TSC22D3,
GAPDH, HOMER2, MYADM, SFTPA2, ESYT2, RPS2, TGM2, FAM13A, HPCAL1, TRAM1, CD68, EEF2, DHRS3, DNM2, SEMA4B, ERRFI1, PXDN, SAA2-SAA4, IFITM3, FAM120A, STAT3, ANXA2, ABLIM3, ERGIC1, SSH2,
PRKAG2, MYH9, ANXA5, ZMYND8, LOC112694756, NRP1, SCD, PML, RTN4, PTPRJ, PLIN2, PKM, TPCN1, CTSD, TNRC6A, RPL35A, RPS20, FGD4, ADAM9, ATP2B4, CD44, XPO1, RPLP0, IRF2BP2, S100A6,
DENND4C, NUFIP2, MMP7, IMMP2L, HLA-A, LAMB1, SPARC, SLTM, ANGPTL4, CALR, MYOF, PLEC, NRCAM, ADGRE5, RPS6, ABCC3, TOB1, MT2A, IFI6, KLF9, LENG8, SRGAP1, JAK1, BCL2L1, PDLIM1

Decreased expression (100):
- ASPH (aspartate beta-hydroxylase)
- IGFBP3 (insulin like growth factor binding protein 3)
- CXCL8 (C-X-C motif chemokine ligand 8)
- TMSB10 (thymosin beta 10)
- FRMD4A (FERM domain containing 4A)
- VIM (vimentin)
- GPC6 (glypican 6)
- KYNU (kynureninase)
- CADM1 (cell adhesion molecule 1)
- EXT1 (exostosin glycosyltransferase 1)
- HSPA5 (heat shock protein family A (Hsp70) member 5)
- AKR1B1 (aldo-keto reductase family 1 member B)
- MAP1B (microtubule associated protein 1B)
- TRIO (trio Rho guanine nucleotide exchange factor)
- TXNRD1 (thioredoxin reductase 1)
- FTL (ferritin light chain)
- VCL (vinculin)
- YWHAZ (tyrosine 3-monooxygenase/tryptophan 5-monooxygenase activation protein zeta)
- HNRNPA2B1 (heterogeneous nuclear ribonucleoprotein A2/B1)
- CREB5 (cAMP responsive element binding protein 5)
- RAI14 (retinoic acid induced 14)
- PTMA (prothymosin alpha)
- GLS2 (glutaminase 2)
- HSP90AB1 (heat shock protein 90 alpha family class B member 1)
- GLIS3 (GLIS family zinc finger 3)
- ZFAND3 (zinc finger AN1-type containing 3)
- ARL6IP1 (ARL6 interacting reticulophagy regulator 1)
- PLK2 (polo like kinase 2)
- ZSWIM6 (zinc finger SWIM-type containing 6)
- STK17A (serine/threonine kinase 17a)
- PRRC2C (proline rich coiled-coil 2C)
- RABGEF1 (RAB guanine nucleotide exchange factor 1)
- ATP13A3 (ATPase 13A3)
- SLC7A11 (solute carrier family 7 member 11)
- NPM1 (nucleophosmin 1)
- HSP90AA1 (heat shock protein 90 alpha family class A member 1)
- RND3 (Rho family GTPase 3)
- PALLD (palladin, cytoskeletal associated protein)
- DST (dystonin)
- TFPI (tissue factor pathway inhibitor)
- GARS1 (glycyl-tRNA synthetase 1)
- MKLN1 (muskelin 1)
- FAM107B (family with sequence similarity 107 member B)
- BIRC6 (baculoviral IAP repeat containing 6)
- NUCKS1 (nuclear casein kinase and cyclin dependent kinase substrate 1)
- ALCAM (activated leukocyte cell adhesion molecule)
- SDCBP (syndecan binding protein)
- RPS6KC1 (ribosomal protein S6 kinase C1)
- ABCA1 (ATP binding cassette subfamily A member 1)
- TLE4 (TLE family member 4, transcriptional corepressor)
- FNDC3B (fibronectin type III domain containing 3B)
- EIF4A1 (eukaryotic translation initiation factor 4A1)
- FAT1 (FAT atypical cadherin 1)
- INTS6 (integrator complex subunit 6)
- DGKI (diacylglycerol kinase iota)
- CENPF (centromere protein F)
- ARIH1 (ariadne RBR E3 ubiquitin protein ligase 1)
- ACSL4 (acyl-CoA synthetase long chain family member 4)
- ETV6 (ETS variant transcription factor 6)
- PTBP3 (polypyrimidine tract binding protein 3)
- PPP1R15B (protein phosphatase 1 regulatory subunit 15B)
- CTNNA1 (catenin alpha 1)
- SLC4A7 (solute carrier family 4 member 7)
- SBF2 (SET binding factor 2)
- SPDYA (speedy/RINGO cell cycle regulator family member A)
- SLC5A3 (solute carrier family 5 member 3)
- ITGB1 (integrin subunit beta 1)
- TAX1BP1 (Tax1 binding protein 1)
- CRY1 (cryptochrome circadian regulator 1)
- ECT2 (epithelial cell transforming 2)
- ZCCHC7 (zinc finger CCHC-type containing 7)
- SPECC1 (sperm antigen with calponin homology and coiled-coil domains 1)
- HDLBP (high density lipoprotein binding protein)
- FRMD5 (FERM domain containing 5)
- AKT3 (AKT serine/threonine kinase 3)
- RAD21 (RAD21 cohesin complex component)
- JUN (Jun proto-oncogene, AP-1 transcription factor subunit)
- BICD1 (BICD cargo adaptor 1)
- DCBLD2 (discoidin, CUB and LCCL domain containing 2)
- ASH1L (ASH1 like histone lysine methyltransferase)
- TFPI2 (tissue factor pathway inhibitor 2)
- HNRNPU (heterogeneous nuclear ribonucleoprotein U)
- RRBP1 (ribosome binding protein 1)
- G0S2 (G0/G1 switch 2)
- OSBPL3 (oxysterol binding protein like 3)
- NOLC1 (nucleolar and coiled-body phosphoprotein 1)
- RPS24 (ribosomal protein S24)
- ELOVL5 (ELOVL fatty acid elongase 5)
- ZFP36L1 (ZFP36 like 1 zinc finger CCCH-type)
- VCAM1 (vascular cell adhesion molecule 1)
- MRPS6 (mitochondrial ribosomal protein S6)
- ANKRD10 (ankyrin repeat domain 10)
- UGGT2 (UDP-glucose glycoprotein glucosyltransferase 2)
- PDE4D (phosphodiesterase 4D)
- SUCO (SUN domain containing ossification factor)
- RPS27A (ribosomal protein S27a)
- RHEB (Ras homolog, mTORC1 binding)
- UBA6 (ubiquitin like modifier activating enzyme 6)
- GOLGA3 (golgin A3)
- LHFPL2 (LHFPL tetraspan subfamily member 2)

Gene list: Medroxyprogesterone acetate_A498
Medroxyprogesterone acetate perturbation in A498 cell line (Tahoe Therapeutics)
